GPR65 knockdown 96h HT29
Homo sapiens, Enrichr library L1000 Kinase and GPCR Perturbations

Set type: genes differentially expressed after knockdown, knockout, mutation or overexpression of the named gene
Resource: https://clue.io/

Up-regulated or higher (300):
AAK1, ABCB11, ACVR1B, ADAM20, ADCY8, ADCYAP1R1, ADGRF1, AFDN, ANGEL1, AOAH, APOF, ARHGEF15, AVIL, AVPR2, AZGP1P1, BMP3, BOK, BRSK2, BRWD1, BTNL2, C22orf31, CACNA1B, CADPS, CALD1, CARD10,
CBL, CCDC85B, CCL2, CCNG2, CD226, CD5L, CDK13, CDK19, CDK5R2, CDKN2B, CEBPB, CELSR3, CEP250, CFAP410, CFAP46, CFAP74, CHRD, CHST12, CHTOP, CLEC4M, CMKLR1, CNGB3, CPLX2, CPSF6, CRLF3,
CSF2, CTIF, CYP2C19, CYP2R1, CYP3A43, DAB1, DBP, DCAKD, DCLRE1C, DDX49, DMC1, DMD, DNAH9, DOCK6, DOCK9, DPYSL4, EBF2, ECH1, EFNA4, EFNB1, ELAC1, ENTPD2, EPOR, ERC2-IT1, ESR1,
EVI5, EXOG, FBXL18, FCN2, FETUB, FGF21, FOXA2, FOXL1, FRMD4A, FUBP1, GABRB2, GATA3, GDNF, GFRA2, GLOD4, GLP1R, GLRA1, GNAI1, GNAT1, GPATCH3, GPR176, GRAP, GRIN2C, GRM1, GUCY2D,
HDGFL3, HES2, HIF3A, HLA-DOA, HLCS, HMGCR, HMGN5, HNF1A, HOXA4, HOXA5, HOXA6, HUNK, IDUA, IFNA6, IGH, IGHG1, IGLV6-57, IHH, IL23A, IL36G, ILF3, IP6K2, IRGQ, IRS4, ITSN2,
JAK3, JMJD7, KCNA4, KCNA6, KCNAB3, KCNC2, KCNC3, KCNJ14, KDM2A, KDM4A, KDM5B, KDM8, KDSR, KHDRBS1, KIAA1661, KIF25-AS1, KLF17P1, KLHL25, KRT75, KRT84, KRTAP5-9, LAMTOR2, LARGE1, LGALS4, LHX5,
LIG3, LILRB5, LLPH, LOC100130331, LOC100294145, LOC145678, LOC399904, LOC646934, LOC730227, LOC79999, LY6G6E, MADCAM1, MAGEL2, MAPK11, MAPRE3, MAST1, MAST2, MC1R, ME3, MED12, MGAT3, MISP, MKRN3, MKRN7P, MLL4,
MPPED1, MROH7, MSI1, MTF2, MTHFD2, MTMR8, MTNR1B, MYEF2, MYF5, NCOA2, NECTIN1, NELFA, NET1, NEURL1, NEUROD2, NEUROG1, NGB, NRF1, NRXN1, NSMCE4A, NTRK3, ONECUT1, ONECUT2, OPA3, OPRL1,
OR1F2P, OR2H2, OR7C1, PCDH11X, PCDHA10, PHAF1, PHF24, PHF7, PHLDB1, PIK3R3, PIN1P1, PLCG1, PLD2, PLSCR1, POU6F1, PPP4R4, PPY2P, PRDM8, PRDM9, PRKCG, PSMD4, PTCH2, PUM1, PZP, QPCTL,
RAC2, RAI1, RBM26, RBPJL, RECQL5, REX1BD, RMND5A, RNF38, RNLS, ROBO4, ROCK1, RORB, RPA4, RPS28, RTL10, RWDD3, SCARB1, SCN1B, SEMA4F, SFRP5, SHANK2, SLC1A4, SLC22A7, SLC25A13, SLC49A3,
SLITRK2, SNCG, SOX30, SP4, SPATA31C2, SQSTM1, SSTR5, STK25, SUV39H1, SVEP1, SYF2, TAS2R7, TBC1D29P, TBC1D2B, TBR1, TBX1, TCF20, TEDAR, TEX41, TINAGL1, TLE1, TMC7, TMEM238L, TP53AIP1, TP53BP2,
TRIM46, TRIM62, TRMT9B, TRPC4AP, TRPM6, TRPV4, TTLL1, TUB, TUBA8, UBQLN2, VPS13B, VPS13D, WAPL, WRNIP1, XYLB, YLPM1, YWHAQ, ZBP1, ZC4H2, ZKSCAN5, ZMYM4, ZNF197, ZNF3, ZNF385D, ZSCAN2

Down-regulated or lower (300):
RPLP1, CHRNB3, EFHC2, AP3D1, MFN1, MRPL39, RPL32, REG1CP, RPS20, SPACA1, ZNF507, YTHDF1, PCCA, RIOK2, IL22, ASIC4, RPS24, GCM1, TRPC4, RPL30, RMDN3, PPP1R2C, NCAPG2, TMOD1, XCR1,
RPL9, AIMP2, DRD1, C1QL1, PMFBP1, VWA7, NME8, COL4A4, EXOSC4, CTNNA1, SDHD, TRAIP, POLR2C, KCNK15, DIAPH2-AS1, RPSA, NOX3, ZNF224, AURKA, AGPAT3, STAG3L4, OR2J3, HERC3, TOP3A, COX10,
KCNQ4, PIK3C3, FLJ11292, UBC, EPHA7, FBXL5, MGC4859, ZNF442, CFL1, MIA2, LINS1, DIAPH3, CYSLTR1, GNGT1, PLA2G5, ZNF221, APBB3, CDKL1, ZNF354A, RPL10, KRT19P2, FBXO4, DAZL, SPATA1, THAP11,
CNTNAP3B, MYO3A, MMP15, JPH2, FOXN3-AS2, FMO6P, SLC25A30, LATS1, NUP155, SLC30A4, TUBA1B, RPL27, DUSP8, ZFAND3, PSG9, LOC100507164, H2BC13, MPDU1, NAGLU, IL17A, ITGA2B, HLA-DRB4, PKDREJ, COX4I1, ZNF550,
TUBA1C, RPL24, PDCD1, NFKB2, FN3KRP, ETV3, N4BP2L2-IT2, KCNH4, PYGO1, KLHL28, CRISP1, IL12A, N4BP2L1, ZNF506, FAM224A, SPAM1, PCDHB17P, FKBP15, DRICH1, MAGIX, PHC3, RPS23, NDUFB5, GATA2, LBR,
TMSB10, AANAT, KIF26B, RBP3, SP3P, AARS1, KLHDC2, EPB41L5, PRPH2, ARSB, ERP44, TAS2R4, BPY2, EMC3, NAA60, PYCR1, FOXD3, COPS6, TNS1, ACR, RPL23A, CPA4, SHPK, TOE1, SRCAP,
CSRP1, FAM204A, ERC1, TSKS, MOS, DENND2D, IRGC, CALM2, CAPN10, SHOX, TAF4, ABL2, UBOX5, E2F4, CGGBP1, NDUFAB1, NDUFS4, WDR25, SMR3A, INVS, CYCS, LYZL6, ACTG1, MLST8, ACAT2,
MC5R, TPT1, SENP5, THOC5, SCN7A, TRPC3, AP4E1, SCFD1, FSHR, ABCC6, TIMELESS, IFNA5, LOC100130354, NYX, RPS3A, LARP7, RFC4, TCP10L, OPN1SW, DOCK5, ZNF234, ATXN8OS, WNT2B, LY9, GUCY1B1,
CACNA1S, PRMT2IP, SIGLEC7, FOXD2, EIF2B2, EDDM3A, PCK2, SOCS7, GPR157, RXRB, RPS10, MAT2B, MTRF1L, FAM186A, HOOK1, DDX19A, OPRM1, DRAP1, SUCLG1, NPHP1, DLGAP2, SMPD1, USP53, RPS18, PF4V1,
RPL41, ADORA1, PARP2, SLC5A2, DHODH, MAU2, EMILIN2, CYLC2, SLC25A16, MUC8, NXPH4, RPS14, LOC100131510, PRPF4, MTNAP1, GARNL3, RPL34, RPS4X, HOXD3, RPL7A, MYO19, PSMC3IP, PFDN1, RPL19, TRMO,
SLC12A6, CD33, NUP42, OR2F2, GNG13, TMEM51, RARB, ELK4, RRP8, MORC1, CYRIB, MSH6, ABCB8, HUS1, OGFR, EPS15L1, SETD4, TBCE, DNM1L, NACA, SPO11, EEF1G, PAX4, SLC25A3, CYSLTR2,
EIF1, ADGRE2, HTR1D, ATP6V1D, PHLPP2, LILRA1, ARHGAP28, FERRY3, LOC100505870, PDPR, CHRM2, PDE6A, DIDO1, TACR2, GPR52, RPL39, PRLH, GUCY1A2, DDX28, PVT1, GSN-AS1, ACSS3, ANAPC13, SPRED2, THTPA
